Gene set: BRD-K02708799_GSK-1059615_A549_24_h_10_um
Species: Homo sapiens
Database: Harmonizome dataset LINCS L1000 CMAP Signatures of Differentially Expressed Genes for Small Molecules
Set type: small molecule perturbation
Association: gene-small molecule associations by differential expression of gene following small molecule perturbation
Measurement: gene expression by L1000 assay

Increased expression (233):
KCNN4, SNHG32, CCDC92, TFF1, AMIGO2, NPEPL1, WNT5A, RPL22, LDOC1, AGR2, VWF, MT1E, DNAJC12, GSTZ1, UBXN7, PKD1P1, MCAM, IGFBP7, TPP1, H2AC6, MT1M, SAT1, CD59, FAXDC2, POLR1D,
CFB, RASSF2, GOLGB1, CALCOCO1, CYFIP2, DHRS3, DOCK9, SLC35E2B, VPS13C, CAMLG, TP53, PLSCR3, FOSB, P4HTM, GSE1, TRIM8, RNF167, SOX4, ORAI3, CYBA, KCNMA1, STX1A, ZNF185, MTMR11, RTN2,
KIZ, INSR, LOC399491, DPYD, ZNF277, IMPDH2, CTDSP2, LGALS3, CCNG2, ZW10, IDS, HEBP1, LAMB3, NDRG1, TCF25, SYT17, EPAS1, BAZ2B, LGALS8, FKBP1B, CDKN2A, CDC42EP3, TIPARP, LTA4H, SULT1A1,
PRUNE2, CAMK2N1, CDKN1C, UBXN1, LETMD1, MPPED2, CLDN5, EIF4B, ATP5MC2, PAM, ZNF91, GOLGA8A, MN1, TGFB1I1, GJA1, INPP1, ERGIC3, DHRS7, MAN2A1, HBP1, COL4A1, MGLL, GPX3, CDK5RAP3, MVP,
WDR13, VAT1, RSL1D1, PGLS, NOP53, MAOA, DST, CDC50B, HDAC6, ELOVL4, GABRP, FAM114A1, AZGP1, HMOX1, NT5E, ALCAM, MAFF, GALC, TF, LAMC2, RALGDS, CNR1, 1060P11.3, TPCN1, YPEL5,
SYNM, FGFR2, KLF9, MNT, ITGB4, PDCD4, RAP1GAP, HEY1, PBXIP1, MYOF, GRN, FLNA, TRAPPC6A, NAV2, FBN1, HTATIP2, ATP9A, ABCG1, SIDT2, OPTN, RPL28, POLD4, SPSB3, CUL7, IGBP1,
AHNAK2, SLC38A1, TLE2, CLU, ID4, TSC22D1, EFEMP1, DNAJB2, CD55, COLEC12, RASGRP1, PLA2G4C, RNASE4, DEPTOR, CSNK2A2, CDK19, ITGA3, PRAF2, QARS, PNRC1, ATP6AP1, SPOCK1, R3HDM2, PYGL, SERPINE1,
QPCT, POSTN, FOXO4, ANXA4, RPS6KA2, TP53I3, HLA-DQA1, PDGFC, TTC3, TCEA2, SPATA20, XYLT1, ABCC3, CCNB1IP1, DKK3, GAA, DUSP4, FN1, RPS27L, WNK1, MET, CYTH1, HLA-E, MMP7, EXT1,
MID1, GSN, VEGFC, BEX1, MXD4, UGDH, GADD45B, FOXN3, SYNJ2, EPS8, SFXN3, TXNIP, WDR45, PLS3, DDX3Y, RSRP1, PABPC4, GRIA2, LTBP3, TPM1, HSD17B11, AXIN1, CYP1B1, OBSL1, TCIM,
MYO1D, COL9A2, CIRBP, LXN, USP9X, PLXND1, IRS2, DUSP6

Decreased expression (225):
GUCY1A1, RANBP1, SRSF7, NTRK2, KRT5, CDK2, DDC, KRT13, ELAVL1, PTGDS, ACADM, TEX30, MRPS28, S100A9, POP5, RPIA, CXCL5, RFC4, DPT, ZBTB18, PRAME, BAG2, CEACAM5, IL1RN, TMED2,
BRCA1, PSMD11, EIF1AX, MKI67, SPINK5, RFC2, SSR1, POP4, MRPL35, PLK1, PSMD12, RAE1, LEF1, MCM10, GBP1, TMEM38B, GGH, LRRC59, LOXL1, CYB5A, CSE1L, MCM6, CENPN, GINS1, SCARB1,
PAK1IP1, HBB, PSMC3IP, AK4, PDGFRA, CCNA2, MYBL2, WT1, CYCS, PPIF, CCT2, NFIL3, ODC1, MAK16, FOLR1, CCND3, SKP2, RRS1, AURKA, ALG8, POLE2, HSPB8, POLD2, AK1, KRT10,
STRA13, CDK1, CSRP2, CDC25A, YKT6, NAV3, TFAM, SPP1, FABP7, CNN3, SNRPG, HOXB6, SLC3A1, SDHAF3, ADI1, SHCBP1, FABP5, AUNIP, USP1, IL32, RHOB, CALM1, TSEN2, MCM5, COL3A1,
ORC6, SELL, CHEK2, CLIC4, DSCC1, ZWINT, CEACAM6, PHGDH, NUP88, PSMG1, IL1RAP, TMPO, SFN, VAV3, CENPU, ESR1, LUM, IGKV4-1, ATP5MC1, PEA15, MMP12, EPB41L2, PHLDA1, RFC3, KRT4,
CXCL14, RAD51, NDC1, EDNRB, PSME3, POLR3G, SLC31A1, ASF1B, COL1A1, TK1, DTL, EBP, POLR3K, IGKC, CDC6, CSTA, MAGEA6, MAD2L1, GINS3, LTF, MFAP4, G3BP1, SCGB2A2, CDC45, TRIP13,
LAPTM4B, MRTO4, MCM7, TDO2, ASF1A, TCL1A, PLPBP, FH, DNA2, S100A7, HMGCS1, IL7R, ENO1, AEBP1, ARPC5L, OIP5, PSPH, NLRP2, TOX3, MYCBP, PDSS1, DHFR, SPRR3, AUTS2, PEX3,
DACH1, LSM5, VRK1, LCN2, RFC5, PGC, MAGEA3, LRRC17, FKBP14, SRSF10, BIRC5, FEN1, UCHL5, PI3, ATP6V0B, TIPIN, HAT1, IL13RA2, PSAT1, SNRNP25, KRT6B, LSM3, PDHX, CCL2, MCM3,
FGFR3, ATAD2, GINS4, EXO1, MCM4, CCDC86, EIF4EBP1, TFRC, GINS2, SPRR1A, PITX1, S100A8, TPSAB1, DBF4, LMO4, SNX11, LMNB1, BCHE, PBK, MAL, POLE3, MPZL1, TMEM70, SRM, PRPF4
